Gene list: prostate cancer DOID-10283 human GSE3325 sample 991
Species: Homo sapiens
Database: Enrichr library Disease Perturbations from GEO
Study: GSE3325
Set type: genes differentially expressed in disease samples or models against controls
Resource: http://www.ncbi.nlm.nih.gov/geo/

Up-regulated or higher (285):
ABRACL, ACSM1, ACTG1, ACTL6A, ADM, AGR3, ALCAM, ALDH1A3, ALDOA, AR, ARL6IP1, ARPC3, ASCL1, ATP1B1, ATP5F1E, ATP5ME, ATP6V0E1, BCL6, BEX1, BEX3, BLOC1S5, CAMKK2, CBX1, CBX4, CCT2,
CD24, CDC25B, CDK4, CDKN2C, CEACAM5, CEACAM6, CEBPB, CHGA, CKS2, CLSTN2, COX6A1, COX6C, COX7A2, COXFA4L3, CPS1, CRELD2, CRISP3, CSTB, CTHRC1, CXCL17, CXCR4, CYSTM1, DCAF6, DDIT4, DDT,
DDX39A, DEK, DLEU2, DNAJA1, DNAJB1, DNAJB11, DPYSL2, DSP, DYNLL1, DYNLT3, ECI2, EFCAB7, ELOB, ENO1, ENOPH1, EPCAM, ERH, ERRFI1, ESRP1, FABP5, FKBP5, FOLH1, FOLH1B, FOXG1, FTH1P5,
GGCT, GLTP, GNAS, GNS, GOLM1, GP2, GPI, GPNMB, GRP, H1-0, H1-2, H19, H2AC19, H2AZ1, H2BC12, H3P6, HACD3, HBA1, HBB, HEBP2, HILPDA, HMGB2, HMGN3, HNRNPC, HOXB2,
HOXC6, HSD17B4, HSP90AA1, HSP90B1, HSPA1A, HSPA1B, HSPA5, HSPD1, HSPH1, IGF2, IGF2R, IRF2BP2, JTB, KHDC4, KLK11, KLK12, KPNA2, LAPTM4B, LDHA, LOC100288985, LOC399491, LPCAT1, MAGEA3, MAGEA6, MAL2,
MALAT1, MANF, MAOA, MAP1B, MAP3K5, MARCKSL1, MCM2, MDH1B, MGST1, MIEN1, MIF, MIPEP, MKNK2, MLEC, MLPH, MRPL3, MT-ATP6, MT-CO2, MT-ND2, MT-ND3, MT-ND4, MTHFD2, MUCL1, MYBPC1, NACA4P,
NARS1, NBPF15, NDUFA12, NDUFS5, NEAT1, NFKBIA, NME1, NME7, NOMO2, NPIPA1, NPIPB5, NPTX2, NSMCE1, NUAK1, NUCB2, NUCKS1, NUP107, NUPR1, NUSAP1, OAZ1, OR51E2, OVOS2P, P4HA1, P4HB, PABPC1,
PABPC3, PCLAF, PCNA, PDIA4, PEBP1, PEG10, PFN2, PIGR, PIP, PKD1P1, PLA2G2A, PLOD2, POP5, PPIA, PPIB, PRC1, PRDX4, PRPH, PRR11, PRR34-AS1, PTGES3, PTPRO, PTTG1, RAB10, RAB3IP,
RAB5IF, RACGAP1, RAP1B, RBBP7, RBBP8, RCC2, RFC4, RPL30, RPL35, RPL36A, RPL39, RPLP0, RPLP0P6, RPN1, RPN2, RPS19, RPS20, RPSA, RRM2, RTN3, RUMY4, S100P, SAT1, SDCBP, SELENOK,
SEM1, SERP1, SERPINB11, SFTA3, SGK1, SHMT2, SMC4, SNRNP25, SNRPG, SOX4, SPINT2, SPOCK1, SPON2, SRPRB, SRSF9, STK39, STXBP1, SUCNR1, TCIM, TENT4A, TFF3, TFRC, TMA7, TMEM150C, TMEM178A,
TMEM258, TMEM263, TMSB10, TMSB15A, TMSB4X, TOP2A, TOPBP1, TOX3, TRMT112, TSPAN31, TSPAN8, TUBA1B, TUBA1C, TUBB, TUBB2B, TUBB4B, UAP1, UBA52, UBC, UBE2C, UHRF1, UNC13B, VEGFA, WSB2, XAGE1B,
XPO1, XPOT, YBX1, YIPF6, YWHAG, YWHAZ, ZIC2, ZNF706, ZNF721, ZWINT

Down-regulated or lower (315):
CAST, HLA-DRB1, RPS14, EID1, TIMP1, CALD1, SOX9, IGF1, CDH1, SLC26A2, ADH5, PLPP3, TAGLN, GLO1, FHL1, EIF3CL, SOCS2, SORBS1, ACTC1, CKB, TACSTD2, MRFAP1, ZFP36, NEFH, ATP5F1A,
EIF3E, DBI, LMOD1, ST13, SNHG8, RPL26, TOMM20, LAPTM4A, ATP5MG, MGP, YPEL5, GDI2, STEAP1, MT1F, SEC31B, OSBPL9, GBP3, TCEAL3, OLFM4, COX7C, FHL2, HNRNPA1, SEMA3C, NEXN, RPL29,
SPARCL1, PALLD, TPT1, CLU, S100A6, DES, EIF3L, RPS12, CRISPLD2, ACTB, HSP90AB1, JCHAIN, MXRA7, RPS23, RPL31, FRMD6, TRPM8, ECRG4, CHRDL1, MT1G, AMD1, PAM, SERPINF1, PCAT4, CD177,
NCOA4, CAV1, SELENOM, RPL13A, RPL8, MT1HL1, PRAC1, FOS, MT1X, SLC25A3, MYL6, RPS5, DDX5, PCP4, ADIRF, TNS1, TBCA, POTEM, RPS25, BTF3, FLNA, SORL1, RPL3, CYBRD1, TMED2,
PTGDS, RPL6, TGM4, DMXL1, IGFBP7, RPS11, ACP3, GABARAPL2, CARMN, CDK19, ACSL3, CDC42EP3, DEGS1, NPTN, CNN1, STEAP2, PMEPA1, TNFSF10, PHB2, RTN4, EIF3G, AZGP1, ELOVL7, OGN, COX4I1,
ARMCX1, PTN, PGC, LDHB, RPL18AP3, IGFBP6, HLA-B, CFL2, RAB27B, AUH, CDC42EP5, RPL12, DYNC1I2, CSDE1, ITM2B, S100A10, HLA-C, TDP2, TFPI2, PAGE4, GULP1, IER3, FAM135A, CD9, REEP5,
PNRC1, TCEAL4, SLC45A3, LGALS1, WFDC1, RPS14P3, FSTL1, RAB27A, COX7A1, OAT, SELENOF, TMEM106B, C12orf57, RPL13AP6, ACTN1, RPL18, RPL5, KLK2, PTGR1, TCEAL1, HLA-DRB3, LINC00844, PGM5, ID3, MYLK,
LCP1, KRT5, NPY, HLA-A, EIF4A1, NKX3-1, CYP1B1, ARL6IP5, EIF3D, GLRX, RND3, MT2A, SH3BGRL, CNN3, TES, CCN2, RPL10A, IGHG2, RNASE4, MT1H, SLC14A1, CRYBG1, PI15, RPS4Y1, A2M,
CIRBP, SC5D, SHROOM1, YAP1, MIR21, GJA1, S100A4, SERPINA3, SERINC5, RGPD8, F3, APCDD1, QARS, NUDT4, EGR1, EPB41L4A-AS1, PJA2, TPM1, LGALS3, PRNP, MSMO1, RPL41, IER2, GNG10, SYNPO2,
TPM2, RPL36AL, RPL21, RPS3, UQCRFS1, RPL13, MYL9, GABARAPL1, SNURF, PSAP, EDNRA, DSTN, TOMM7, HERPUD1, CCN1, DPP4, ILK, RPS4X, MSMB, CSRP1, RPL11, ID1, BASP1, VCL, IDH1,
CAPNS1, BZW1, COXFA4, CD81, GSTA1, RPL9, LIMCH1, EEF1G, TFF1, RGS2, ADI1, TGFB1I1, HSPA8, SORD, RPL4, LTF, PDGFC, HUWE1, HEXB, SERINC1, EEF1B2, RPS8, LUM, RPS9, GTF3C6,
RDH11, DCN, MYH11, NBL1, MATN2, DUSP1, SRP14, NSA2, NOP53, ANTXR2, MEIS2, ACTA2, CTSH, LOC100505584, ARFGAP3, GPD1L, PGM5-AS1, MT1E, SFN, ADAMTS1, RPS29, AGR2, MMADHC, CRISPLD1, SYNM,
RPS6, CWH43, TSPAN1, H2AJ, RPS3A, OLFML3, DDX17, IFITM3, KLK3, PFDN5, SHLD2, HLA-DPA1, ACTG2, SIDT2, PTGS2
